# (R)-Verapamil (hydrochloride)_NCI-H596

Organism: Homo sapiens
Source: Harmonizome dataset Tahoe Therapeutics Tahoe 100M Perturbation Atlas
Set type: drug perturbation
Association: gene-drug perturbation associations by differential expression of gene following drug perturbation
Measurement: gene expression by RNA-seq

(R)-Verapamil (hydrochloride) perturbation in NCI-H596 cell line (Tahoe Therapeutics)

Increased expression (69):
- ZC3HAV1 (zinc finger CCCH-type containing, antiviral 1)
- EGFR (epidermal growth factor receptor)
- DOCK5 (dedicator of cytokinesis 5)
- ITGB1 (integrin subunit beta 1)
- CD55 (CD55 molecule (Cromer blood group))
- PLCB1 (phospholipase C beta 1)
- PRRC2C (proline rich coiled-coil 2C)
- AKAP13 (A-kinase anchoring protein 13)
- MBNL1 (muscleblind like splicing regulator 1)
- SBF2 (SET binding factor 2)
- FLNB (filamin B)
- KMT2C (lysine methyltransferase 2C)
- FN1 (fibronectin 1)
- PTK2 (protein tyrosine kinase 2)
- MGAT5 (alpha-1,6-mannosylglycoprotein 6-beta-N-acetylglucosaminyltransferase)
- TEAD1 (TEA domain transcription factor 1)
- KANSL1 (KAT8 regulatory NSL complex subunit 1)
- LPP (LIM domain containing preferred translocation partner in lipoma)
- ARPC1B (actin related protein 2/3 complex subunit 1B)
- FGFR1 (fibroblast growth factor receptor 1)
- TMSB10 (thymosin beta 10)
- MED13 (mediator complex subunit 13)
- LOC102724023 (glutamine amidotransferase class 1 domain containing 3B)
- CD44 (CD44 molecule (IN blood group))
- FNDC3A (fibronectin type III domain containing 3A)
- KDM5B (lysine demethylase 5B)
- SMURF2 (SMAD specific E3 ubiquitin protein ligase 2)
- PTPN12 (protein tyrosine phosphatase non-receptor type 12)
- RPS8 (ribosomal protein S8)
- RAB7A (RAB7A, member RAS oncogene family)
- AKAP12 (A-kinase anchoring protein 12)
- EGR1 (early growth response 1)
- JMJD1C (jumonji domain containing 1C)
- SMYD3 (SET and MYND domain containing 3)
- ARIH1 (ariadne RBR E3 ubiquitin protein ligase 1)
- LMO7 (LIM domain 7)
- PITPNC1 (phosphatidylinositol transfer protein cytoplasmic 1)
- RPL23 (ribosomal protein L23)
- DSPP (dentin sialophosphoprotein)
- PSD3 (pleckstrin and Sec7 domain containing 3)
- TIMP3 (TIMP metallopeptidase inhibitor 3)
- HNRNPC (heterogeneous nuclear ribonucleoprotein C)
- NFAT5 (nuclear factor of activated T cells 5)
- PUM2 (pumilio RNA binding family member 2)
- PDE4D (phosphodiesterase 4D)
- ERRFI1 (ERBB receptor feedback inhibitor 1)
- NDRG1 (N-myc downstream regulated 1)
- MED13L (mediator complex subunit 13L)
- RPS6 (ribosomal protein S6)
- MAML2 (mastermind like transcriptional coactivator 2)
- ARFGEF1 (ARF guanine nucleotide exchange factor 1)
- UACA (uveal autoantigen with coiled-coil domains and ankyrin repeats)
- TPT1 (tumor protein, translationally-controlled 1)
- MCL1 (MCL1 apoptosis regulator, BCL2 family member)
- TRIO (trio Rho guanine nucleotide exchange factor)
- ANXA2 (annexin A2)
- ATXN1 (ataxin 1)
- RPS12 (ribosomal protein S12)
- COL5A1 (collagen type V alpha 1 chain)
- KDM2A (lysine demethylase 2A)
- NUMB (NUMB endocytic adaptor protein)
- UBR5 (ubiquitin protein ligase E3 component n-recognin 5)
- BPTF (bromodomain PHD finger transcription factor)
- RPS19 (ribosomal protein S19)
- POTEF (POTE ankyrin domain family member F)
- ASH1L (ASH1 like histone lysine methyltransferase)
- PABPC1 (poly(A) binding protein cytoplasmic 1)
- HSP90AB1 (heat shock protein 90 alpha family class B member 1)
- ERBIN (erbb2 interacting protein)

Decreased expression (65):
GAPDH, HSP90B1, VCL, CDH13, DST, PDE10A, ERO1A, PCBP3, SND1, HSP90AA1, PTMA, GPC6, SETD5, NAV2, ADARB2, NHSL1, EFNA5, ASPH, SERPINE1, TANC2, VIM, NALF1, ANKRD11, RAP1B, AUTS2,
GBE1, EXT1, HMGA2, PARD3, CXCL8, PCCA, EEF2, STC1, RPL35A, ROBO2, RORA, IGF2, PLOD2, FTL, GRIK1, IMMP2L, RPS25, SGIP1, NKD1, ROBO1, FNDC3B, RAD51B, SIPA1L3, PTPRM, MT2A,
MYCBP2, TBC1D22A, NSMCE2, PRKCA, NAMPT, VMP1, MAGI2, SEC31A, MYO1E, ANKHD1, LDHA, IGFBP3, ZBTB20, MKLN1, CTNNA1
